Gene set: KCTD12
Species: Homo sapiens
Database: Harmonizome dataset LINCS L1000 CMAP CRISPR Knockout Consensus Signatures
Description: potassium channel tetramerization domain containing 12.  (NCBI Entrez Gene Database, 115207)
Link: https://ncbi.nlm.nih.gov/gene/115207
Set type: gene perturbation
Association: gene-gene associations by differential expression of gene A following perturbation of gene B
Measurement: gene expression by L1000 assay

Increased expression (250):
XIC CA2 CHP1 AQP3 PODXL ITGA6 CCN2 CA12 PLAT RGCC HS2ST1 NFKBIE ID3 CXCL2 HSD11B2 PRKCA SERPINH1 ANPEP ALCAM IFITM3 IFITM2 MNAT1 SIRT3 EMX2 TNFAIP3
RCAN1 IFITM1 LOX FSCN1 NUSAP1 EZR FOLR1 ASAP1 SLC7A11 BBOX1 SRGN BCAT1 PAK1 NDRG1 CAMK2N1 ACTN1 FOXD1 MICB TCF21 CX3CL1 SLPI HEY1 TACSTD2 CD59 MECOM
MET ASNS NPR3 COG7 PITX3 ADAM28 GJA1 SULT1C2 STC2 SP140L MCL1 ATF3 TCP11L1 COL2A1 SMC1A TARBP1 DENND1B LCN2 MRC2 GAB2 ZEB1 INHBA LAMP3 CCNA2 SLC22A4
XPO7 MYOF GRAMD2B RGS4 MEF2A MMP10 SOSTDC1 BLTP2 SGK1 CRABP2 PRAME ZYX TCIRG1 PMAIP1 TNNT1 GSTA1 PRSS21 NEDD9 NELL1 ANTXR1 CXCL3 OLR1 LASP1 SERPINA5 ID1
EXT1 RND3 TBX2 MVP UBE3B SPATA20 MAGED2 KRT15 IVNS1ABP ELL2 VEGFA PTPN14 DAB2 CASP4 SUPT6H CFI PDP1 OSBPL9 ESM1 CHST2 THBD ENC1 IFI16 TMOD3 LTF
SEMA3B SLC14A1 SCNN1A KRT5 WIF1 LAMB3 CDKN1A LIMS1 QPRT LGALS2 WDR41 EPS8L2 LYPD1 RUNX1 KRT17 ST6GALNAC2 GABRP TCTA AKIP1 SDC2 TRIP6 RFTN1 BST2 WARS1 SSR3
SLC39A4 CCDC6 DYNLL1 CAV2 EXOC5 MAPK1 TMPRSS2 CD9 FOSL2 FHOD3 LAPTM4B AAMDC RAP1GDS1 RGS13 SLC2A1 ABCG1 CEACAM1 LIMK2 COL3A1 LPXN CD69 ATP9A NBAS BCAR3 ELP3
SAV1 GDF15 EPAS1 PFKFB3 SLC1A5 HOXB7 SARS1 S100A2 SMAD6 WT1 MYRF NIPSNAP1 DLD ZNF185 FRS2 DMTF1 PXDN CYTIP ITGB4 CYFIP1 PEA15 LAMC2 SCGB1A1 CYP4B1 DCBLD2
WFDC2 VNN1 RPS6KA1 MAOB IL6ST HLA-DPA1 IFI44 ACSF2 TGM2 PTPN7 BTG3 SIK1 ACTA2 TRPS1 IL10RB SERPINB8 CD74 SST RGS10 SLC6A8 RIC8A CLDN10 DHRS2 VPS72 AP2B1
LIMA1 MAN1A1 PRDX6 TRH RIT1 FKBP1A EHD4 LRRC59 ITM2C HSPB1 PLCB1 FMO1 ZNF395 APOBEC3G YES1 SLC2A10 F2RL1 AMPD3 PCK2 UBR5 PLAU RGS1 SIPA1L1 CSNK1D C21orf91

Decreased expression (249):
RPS4Y1, EIF1AY, KDM5D, FIS1, PLN, DDX3Y, PDGFRL, TFF3, APOD, IRS2, LMO3, PCNA, ADI1, MANSC1, DCLK1, ZBTB20, ZBTB18, TNFAIP6, HHEX, ZNF721, CEP15, GNG11, JCHAIN, HOPX, LGR5,
CCP110, NRN1, FRZB, HSPB8, PCP4, OPHN1, SFRP1, MGP, MFAP5, RAMP1, CXCL14, LYN, SCD5, KCNS3, DYNC1LI2, TIMP4, TUBB2A, ZNF160, ITGA7, CFD, TOX3, CCNB1, ASPN, ZBTB16, CEACAM6,
ATP1A2, PRUNE2, MYH11, MEF2C, DEGS1, TMX4, CYB5A, RPS17, USP9Y, DPT, ASCL1, RUFY3, VAMP1, PLOD2, RNASE1, THAP11, CYP1A2, CPE, ZMYM2, CEACAM5, PDLIM3, CD320, PIR, NUDT11, ACSL1,
BEX1, MS4A6A, SETD6, PRR11, DIP2A, THBS4, PTP4A2, PRDX4, CST3, HAUS2, F5, DNAJC12, SPOCK1, TG, DUT, S100A9, NKX2-1, CTSK, DES, GINS1, UGP2, MYBPC1, SFRP4, PDE4DIP, INSM1,
MXRA8, FBXW12, EPHX1, QPCT, CRABP1, HMGB1, SLC5A6, RNF13, NME3, ZBED1, AZGP1, NOL4, PBX1, CD300A, HSPB7, TSPO, CKS2, LSM5, TIMM22, ENPP1, KANK1, GUSBP3, MTARC1, ECT2, LDOC1,
AQP9, DPYSL3, SPINK2, GYG2, TMBIM4, SNX5, MRPL57, FGL1, ATP8B1, MSANTD2, TPSAB1, HS3ST2, BPHL, RXYLT1, ABHD17A, TXNDC9, H2AX, SAMD4A, CD99, CRHBP, TFF1, ADH1B, LRIG1, ST18, LONP2,
GGCT, CASQ2, OLFM4, PSMA2, SERPINF1, ELOVL5, COMP, MAFB, DCT, COQ2, NID2, NKX2-2, PPP1R1A, AGR2, SYBU, NAV2, CAMK2B, CTSF, MYH2, NR0B1, NLGN4X, LRP8, ATP5ME, DDR2, SCAND1,
CYP1B1, IGF2BP3, RNASE2, ALDH1A1, HMGCS1, PLAAT3, SALL2, FBLN2, CALML5, RBX1, MYOC, GSPT2, PHYH, STK10, SGCG, CALCA, NANOG, GSTT1, ZNF589, CHRDL1, RLIG1, SAP30, KIAA0930, SLC75A1, S100A12,
NPY1R, KRT7, HBB, AKAP7, S100A8, HEBP2, PGAP3, SLN, OLFM1, NCF1C, CCR2, CADPS2, HELLS, KCNJ16, EPHX3, ICAM2, GNA14, TICAM1, PARK7, TLR4, MNDA, TMT1A, GOLGA8H, SHTN1, PDLIM5,
ABCB6, LIN28A, LIMCH1, ARHGAP29, PLS3, SNRNP70, COL10A1, INSIG1, FGR, FBXL5, GTF3A, RUFY2, C1QTNF1, FCGRT, ADAM9, CIDEA, BSCL2, TTTY15, ATP6V0A1, PACSIN3, DIPK1A, TENM1, IFT81, TNNT3
